Organism: Homo sapiens
Source: Harmonizome dataset CMAP Signatures of Differentially Expressed Genes for Small Molecules
Set type: small molecule perturbation
Association: gene-small molecule associations by differential expression of gene following small molecule perturbation
Measurement: gene expression by microarray

Increased expression (99):
MVD, IL4, DAGLA, HERC3, VN1R1, HEG1, ATF5, SKAP1, FAM131B, DCTN1, UPK2, AVPR1A, TACR1, HAMP, MBD2, C11orf16, RFPL1, HGF, MMP9, ARHGAP35, CXCR2, XAB2, ACSBG2, PDE6B, GHRH,
PRPF31, DNAJA4, A1CF, FOXO4, NF1, MFAP3, NPIPB15, CPN2, MCF2L, COBLL1, BTBD8, RPL7, PDPR, C1S, SNCA, PID1, TRIM49, MRPL41, CDH10, TMEM63A, LDLRAD4, RUNDC3A, PVR, MAPT, SYNE1,
CPLANE1, PGLYRP4, PTMS, VPS16, GPATCH4, SRD5A2, CSHL1, AGBL2, SCN1B, PODNL1, CD3D, MCTP2, FBXO21, ABCD4, BDKRB1, ATAT1, GATA4, PAX2, CEND1, PIK3R4, TMEM40, PRKCQ, MATN3, TDRD1, HOXA7,
CNGB3, FLJ11292, MAB21L4, MYO7B, SPAG8, PMS2P3, USF2, CCZ1, PROX1, GNAQ, OR10H1, A4GALT, TREM2, STOM, IKZF1, R3HDM1, HEATR6, CRHR2, ITPK1, SLC5A2, ASPHD1, REL, SPACA9, KCNF1

Decreased expression (97):
- ACADSB (acyl-CoA dehydrogenase short/branched chain)
- AGMAT (agmatinase (putative))
- AKR1B1 (aldo-keto reductase family 1 member B)
- ANKRD7 (ankyrin repeat domain 7)
- ARID3B (AT-rich interaction domain 3B)
- BAHCC1 (BAH domain and coiled-coil containing 1)
- BTC (betacellulin)
- C14orf93 (chromosome 14 open reading frame 93)
- CABYR (calcium binding tyrosine phosphorylation regulated)
- CAMKMT (calmodulin-lysine N-methyltransferase)
- CCDC85C (coiled-coil domain containing 85C)
- CCRL2 (C-C motif chemokine receptor like 2)
- CCT6B (chaperonin containing TCP1 subunit 6B)
- CDC42EP1 (CDC42 effector protein 1)
- CDKL3 (cyclin dependent kinase like 3)
- CENPO (centromere protein O)
- CIRSR (corepressor of RBPJ and splicing regulator)
- CLDN1 (claudin 1)
- CLDN15 (claudin 15)
- CNPY3 (canopy FGF signaling regulator 3)
- CORO2A (coronin 2A)
- DEF6 (DEF6 guanine nucleotide exchange factor)
- EFNA3 (ephrin A3)
- EN2 (engrailed homeobox 2)
- ENOX1 (ecto-NOX disulfide-thiol exchanger 1)
- EPB41L5 (erythrocyte membrane protein band 4.1 like 5)
- ETS1 (ETS proto-oncogene 1, transcription factor)
- EXOSC1 (exosome component 1)
- FBXO31 (F-box protein 31)
- FKBP1B (FKBP prolyl isomerase 1B)
- FURIN (furin, paired basic amino acid cleaving enzyme)
- GTF3C5 (general transcription factor IIIC subunit 5)
- H2BC15 (H2B clustered histone 15)
- H2BC17 (H2B clustered histone 17)
- HLX (H2.0 like homeobox)
- IL20RA (interleukin 20 receptor subunit alpha)
- ISYNA1 (inositol-3-phosphate synthase 1)
- JCAD (junctional cadherin 5 associated)
- JHY (junctional cadherin complex regulator)
- KCNJ2 (potassium inwardly rectifying channel subfamily J member 2)
- LRP3 (LDL receptor related protein 3)
- LYPD3 (LY6/PLAUR domain containing 3)
- MACF1 (microtubule actin crosslinking factor 1)
- MANBA (mannosidase beta)
- MAP3K7CL (MAP3K7 C-terminal like)
- MAST3 (microtubule associated serine/threonine kinase 3)
- MBL1P (mannose binding lectin 1, pseudogene)
- MRNIP (MRN complex interacting protein)
- MUC2 (mucin 2, oligomeric mucus/gel-forming)
- NAB2 (NGFI-A binding protein 2)
- NDE1 (nudE neurodevelopment protein 1)
- NPM3 (nucleophosmin/nucleoplasmin 3)
- NRTN (neurturin)
- NTSR1 (neurotensin receptor 1)
- OR2F1 (olfactory receptor family 2 subfamily F member 1)
- PAK3 (p21 (RAC1) activated kinase 3)
- PALMD (palmdelphin)
- PCOLCE (procollagen C-endopeptidase enhancer)
- PDLIM2 (PDZ and LIM domain 2)
- PDZK1 (PDZ domain containing 1)
- PLAC8 (placenta associated 8)
- PRPH (peripherin)
- PRR7 (proline rich 7, synaptic)
- PRSS53 (serine protease 53)
- QSER1 (glutamine and serine rich 1)
- RCBTB2 (RCC1 and BTB domain containing protein 2)
- RELB (RELB proto-oncogene, NF-kB subunit)
- RGCC (regulator of cell cycle)
- RIMBP2 (RIMS binding protein 2)
- RNPEPL1 (arginyl aminopeptidase like 1)
- RSPH14 (radial spoke head 14 homolog)
- SCARA3 (scavenger receptor class A member 3)
- SEC61A2 (SEC61 translocon subunit alpha 2)
- SGK2 (serum/glucocorticoid regulated kinase 2)
- SLC29A2 (solute carrier family 29 member 2)
- SLC39A1 (solute carrier family 39 member 1)
- SLC68A1 (solute carrier family 68 member 1)
- SND1-IT1 (SND1 intronic transcript 1)
- SPTBN2 (spectrin beta, non-erythrocytic 2)
- STEEP1 (STING1 ER exit protein 1)
- STRA6 (signaling receptor and transporter of retinol STRA6)
- SYNE3 (spectrin repeat containing nuclear envelope family member 3)
- TAB1 (TGF-beta activated kinase 1 (MAP3K7) binding protein 1)
- TBXAS1 (thromboxane A synthase 1)
- TPST1 (tyrosylprotein sulfotransferase 1)
- TRAF2 (TNF receptor associated factor 2)
- TSPOAP1 (TSPO associated protein 1)
- TUBA3C (tubulin alpha 3c)
- TUBG2 (tubulin gamma 2)
- ZBTB48 (zinc finger and BTB domain containing 48)
- ZC2HC1C (zinc finger C2HC-type containing 1C)
- ZFP30 (ZFP30 zinc finger protein)
- ZNF32 (zinc finger protein 32)
- ZNF391 (zinc finger protein 391)
- ZNF639 (zinc finger protein 639)
- ZNF668 (zinc finger protein 668)
- ZNF778 (zinc finger protein 778)

Set: isometheptene-5082
